LJP006 HS578T 3H-BMS-387032-10
Homo sapiens, Enrichr library LINCS L1000 Chem Pert

Set type: genes differentially expressed after treatment with a drug or compound
Resource: https://clue.io/

Up-regulated or higher (83):
FBLN1, ADH1B, SEPTIN10, ACOT7, SPIB, IDO1, ALCAM, PRKCI, CD47, MAGEA6, PRDX3, HSD17B4, PAN2, ALOX5, TNNT1, CFD, ITGAV, MT1F, STEAP1, FOLR1, CETN2, FBP1, HCAR3, MAOA, IGFBP2,
BCHE, FHL1, ALDH5A1, ADK, EIF5A, ANXA3, MMP9, MAGED2, ADGRF5, HACD2, CFB, KCNJ15, GYG2, HGF, EGFL6, KRT4, POSTN, GALNT12, AKR1C1, CEACAM6, GMDS, NMU, GDE1, SLC1A1, ACOX1,
IDS, SEMA3C, SELENOW, AOC3, SPINT2, ISG15, GALNT7, NEBL, ODC1, FABP4, TPGS2, TNNC1, C6orf62, MYO6, SULT1C2, MAGEA3, KCNH2, RAP2A, COL3A1, LTBP3, ASNS, ASPN, CYBB, AKR1C2, ABAT,
SCNN1A, ARL3, IGF1, ADIRF, IFI6, RPA3, PAPSS1, THBS4

Down-regulated or lower (153):
ADAMTS1, ADM, ADO, AKAP12, AKAP8, ARHGEF3, ARID5B, ARL4C, ATF3, AURKA, BAMBI, BCOR, BHLHE40, BRD1, BTG1, CALML5, CCN1, CCNA2, CCNE2, CCNF, CDC25A, CDC42EP4, CDCA4, CDK7, CDKN1B,
CEBPB, CITED2, COIL, CXCL14, DDIT4, DDX21, DEPP1, DKK1, DLX2, DNAJB1, DNAJB9, DUSP1, DUSP5, DUSP7, DYRK1A, EDN1, EFNA1, EGR2, EGR3, EIF5, ELL2, ESR1, ETS2, F2RL1, FABP7,
FASTKD5, FEM1B, FOSL1, FOXG1, FOXJ3, FZD7, GADD45A, GADD45B, GEM, GTF2B, H1-0, HERPUD1, HEY1, HILPDA, HMOX1, HOXA10, HSPA1A, HSPA2, ID2, IER2, IER3, IER5, IMP3, INSIG1, JUN,
JUNB, JUND, KAT6A, KBTBD2, KDM5B, KLF10, KLF6, KLHL21, KRT6B, LDLR, LEF1, LOC388796, LTF, MAFB, MAFF, MAP7, MAPK6, MARCKS, MAT2A, MCL1, MCOLN1, MED17, MED6, MTF2, MYC,
NCOA2, NFKBIA, NGDN, NOP56, NOTCH2NLA, NR3C1, NRIP1, NUP62, OXTR, PDE4B, PDP1, PLK2, PPIF, PROM1, PTRH2, RBM15, RHOB, RLF, RNMT, RPS4Y1, RREB1, RRS1, SACS, SCAF8, SCGB2A1,
SERPINB2, SERTAD2, SGK1, SLC16A3, SLC5A3, SMAD3, SMAD7, SOX4, SOX9, SPHK1, SUV39H1, SYNJ2, TBP, TFAP2A, TFAP2C, TGIF1, THBS1, TIPARP, TLE4, TOB1, TOB2, TSC22D2, VEGFA, WDR82, WEE1,
XBP1, ZFP36, ZFP36L2
